Gene list: PPP1R14B
Species: Homo sapiens
Database: Harmonizome dataset LINCS L1000 CMAP CRISPR Knockout Consensus Signatures
Description: protein phosphatase 1, regulatory (inhibitor) subunit 14B.  (NCBI Entrez Gene Database, 26472)
Link: https://ncbi.nlm.nih.gov/gene/26472
Set type: gene perturbation
Association: gene-gene associations by differential expression of gene A following perturbation of gene B
Measurement: gene expression by L1000 assay

Increased expression (250):
NFKBIE, CXCL14, GNAS, IFI27, CA2, SLC26A3, FABP1, CRIP1, IFITM1, CAMK2N1, TUBA1A, PCK1, ADAMDEC1, AHNAK2, OAT, SCNN1A, MREG, CHKB, KRT20, SELENOP, OLFM4, ZG16, HSD11B2, NEBL, DHRS11,
CLCA4, CETN2, LGALS1, TCIM, PRSS3, HSD17B11, SUGCT, NSDHL, SELENBP1, ADIRF, DEFB1, TLCD3A, CHRDL1, AQP1, SLC44A4, TYRP1, CDH1, MT1H, COG2, CDCA4, MT1G, XPO7, AQP3, IDI1, ISG20,
SST, MMP9, CHPT1, MUC2, PCK2, CXCL13, CLIC5, SPON1, SLC6A8, GARS1, ACOT7, BBOX1, SATB2, CA4, GPM6B, SI, CEACAM7, ITM2C, MT1F, TUBB2A, BTG3, CLCA1, AHCY, MS4A12, DAXX,
PLTP, ACSF2, MLF1, AMZ2, GPA33, F2RL1, CRYL1, FXYD3, PAK1, CHP2, LRRC19, MUC13, SPARC, A2M, S100A14, PROM1, LXN, HIGD1A, FOXG1, CRYBG1, DMTF1, RCN2, GMDS, ENO2, FABP4,
PTGER4, TAPBP, PDCD4, ADH1C, MGST3, IFI44L, PLAU, PCSK1N, IFIH1, SORL1, CLMN, MSMB, ID1, ENPP2, ZNF185, LEFTY1, TPD52, VWA5A, RAB4A, PCLO, MIR22HG, CCND2, PBLD, MT1HL1, SRI,
CD34, ADH1B, LGALS4, CXCL12, PIP5K1B, POLR2L, ZFP36L2, DDHD2, SIRT3, PHYH, ID3, MEP1A, LPAR1, UQCRC2, CCR7, PRR7, UBE2E3, PLGRKT, RARRES1, FLRT3, CES1, S100A4, HMGA1, BLTP2, CD59,
HLA-DRA, FCGBP, JADE3, PSMB9, KRT14, SOSTDC1, MRPL19, FAM171A1, SLC22A4, BMERB1, SPINK5, KLF10, TMEM100, CWH43, HERC6, AOC1, BAMBI, TARBP1, GPD1L, CLCA2, DSG1, SERPINI1, C14orf132, CALML4, GGH,
SERPINB5, UGT2B17, ATP9A, CEACAM5, PPIF, BBOF1, CDH17, C1RL, AKR7A2, ITGA6, GLRX5, HOPX, DDX11, AVPI1, PON2, DNAJC12, LITAF, RAB11FIP1, MARF1, LAGE3, ASPN, BPHL, GPNMB, SLC35A3, TSPAN1,
ATP1B3, AGR2, MYO5C, SERPINB6, S100A10, STON1, ABCB1, CA12, GCG, RAB40B, CASP7, ALDOB, NR3C2, FAR2, SPINK4, OPTN, H2AC6, CCN2, GIPC2, MYO1D, PDE3B, SCAND1, WIPI1, RASA4, TBX3,
HSPA2, MT1X, ASPH, FBXW7, SQOR, PSME1, GRB7, SH3BGRL, MT2A, PARN, LANCL1, ARMCX1, IDS, MX1, IFIT1, ACE2, DHRS9, ACTA2, SGPL1, ERGIC3, PIGP, FGF13, SLC14A1, SH3BGR, FOXF1

Decreased expression (250):
ADI1, TTN, HSPB8, DLK1, NID2, P3H2, LEF1, PEG3, CITED2, CKM, HSPA1A, TRIB3, CASP10, RB1, SCD5, HMGB2, RHOB, ITM2A, ACTC1, SLC1A3, SLN, S100A9, DUSP1, RHOBTB3, MYBPC2,
COMT, NLGN4X, NPM3, MYL2, SERPINA1, CDC42EP3, CX3CR1, ACSL1, BIN1, MYL1, AZGP1, SORBS2, IKBKE, SCGB1D2, SCGB2A1, DDR2, NIBAN1, ACTN2, SPON2, MYBPC1, ABCC4, PLXNB2, KLHL41, FPR1, ELOVL5,
RTN3, HOXB2, RAMP1, ITGA5, ABHD4, EML3, TNNC2, CD38, KLF2, ATP8B1, PDLIM5, IRS1, SLCO1B3, FBP1, AIM2, GUCY2C, OPHN1, KANK1, PACSIN3, S100A12, VSIG4, HPSE, ZBTB20, YARS1, RAD21,
TNNI2, MCFD2, ZNF160, FGR, LY96, BASP1, MET, AHSG, LCN2, STC2, ADM, AMOTL2, NID1, DHX29, DKK1, ZNF589, FOSB, MPPED2, MYOF, MEIS2, PDGFC, RIN3, SYNM, TWIST1, ZFPM2,
TPD52L1, ZBTB18, FGG, ARID4A, CD55, GALNT7, MB, CSRP3, PRRC2C, AMIGO2, AP1S2, IPO9, SERPINB2, HNRNPH1, TNNC1, PLS3, C4BPB, DAPK1, LYN, FTH1, C4BPA, TGOLN2, KRT18, SFRP4, ZNF721,
SLC11A1, APOA1, MYOM1, MOCOS, DGKD, NOTCH2, PSMC6, XPOT, ACTA1, TSC22D3, WNT5A, TENM3, FRS2, SNX10, RBFOX2, CHAC1, DOCK9, MARCHF1, TLR5, TRIB2, ADCY7, C3AR1, DIP2A, RGS16, LUC7L3,
MAP3K5, CDK5RAP3, SAFB2, HPX, PRKAR1A, EPHX1, TNNI1, CCL20, TAGLN, HS3ST1, FZD2, INPPL1, MTCL1, PTP4A3, MYL11, HBB, SNRNP70, PRR11, STS, PTN, PDE4DIP, SUN1, TDO2, CHST15, PDLIM3,
EIF3J, APOB, UXT, HNRNPDL, FZD10, RUFY3, SCAMP4, APOC1, HDAC9, ZFC3H1, MAD2L1, SRD5A1, MSANTD2, NUMA1, KIF18B, DPYD, B4GALT3, OSMR, SBNO2, VTN, C1QA, BNC2, CAVIN1, MAPKBP1, CASQ2,
TVP23B, LIMCH1, CDH2, ITIH2, RACGAP1, RPS4Y1, SLC2A6, NOTCH2NLA, PSTPIP2, TPM3, HNRNPA2B1, THBS4, LGALS8, MS4A4A, YAP1, SMPX, HSPA6, IGFBP1, REEP1, ANXA10, IRAG2, CCT6A, HMGCS2, DYNLL1, WSB1,
PLOD1, KIF14, SLC7A5, TGFB1, MEG3, IRS2, RAB8A, CHI3L1, ADAM9, IPO5, PLK2, APOBEC2, MSL2, DPP4, TPST2, SERPINE2, PRKCSH, PELI1, CLIP3, PLOD2, STK10, CBS, PFDN4, SLPI, DES
